Organism: Mus musculus
Source: Enrichr library RNA-Seq Disease Gene and Drug Signatures from GEO
Set type: genes differentially expressed between conditions of a GEO RNA-seq study
Resource: http://www.ncbi.nlm.nih.gov/geo/

Up-regulated or higher (499):
Numa1, Cox5b, Cox7c, Mast2, Gsn, Tpt1, Cenpb, Atp5f1b, Hdlbp, Atp5mc3, Plin4, Chchd10, Tnnt2, Nomo1, Ckmt2, Gm29216, Mdh1, Pfkl, Sympk, Tmem38b, Prrc2a, Ndufv1, Arhgef17, Cox7a1, Actc1,
Arhgdia, Bsg, Zbtb16, Rpl19, Dysf, Hbb-bt, Tmem94, Suclg1, Ivd, Atp5f1c, Myzap, Atp2a2, Ryr2, Sdhd, Lrp1, Tpm1, Atp5me, Pink1, Mfn2, Acss1, Clip1, Myh9, Gm28661, Uqcr10, Hk1,
Ldha, Rps15, Rrad, Ndufb10, Flnc, Calr, Mdh2, Acox1, Inpp5a, Atp5pd, Rpl23a, Mid1ip1, Myh14, Ndufs2, Popdc2, Uba52rt, Alpk3, Rps8, Rhot2, Atp5mc1, Coro6, Rpl28, Cluh, Myo18a, Mgrn1,
Txn2, Palld, Slc25a3, Slc25a5, Atp1a1, Slc25a4, Lamp1, Tgm2, Chchd2, Hk2, Mrpl12, Lpl, Tpi1, Hrc, Pcnt, Myl3, Ctsd, Hadha, Ankrd23, Gapdh, App, Ndufb9, Gpx4, Pkm, Trak1,
Pebp1, Serf2, Ftl1, Myo1c, Ndufb11, Ahnak, Ech1, Fem1a, Ndufa5, Acadvl, Fkbp4, Pabpc4, Egln1, Nnt, Eef2, Gnai2, Ubr4, Serpinh1, Clasp1, Ehbp1l1, Tns1, Rpl18, Pfkm, Plxnb2, Gnas,
Myoz2, Uqcrq, Cdh5, Rpl18a, Ctsb, Jup, Pygm, Eif4g1, Kmt2d, Cox7b, Rplp0, Ckm, Idh3g, Fabp4, Epas1, Pdzd2, Ltbp4, Tsc22d4, Ndrg4, Kif13a, Psap, Sparcl1, Oaz1, Rack1, Pnpla2,
Rpl41, Etfb, Ndufa8, Tnxb, Ankrd11, Ndufa11, Cpt1b, Rps17, Uba52, Map7d1, Mfge8, Pacsin2, Agpat3, Cxcl12, Fus, Ubb, Actb, Phb2, Rpl6, Trim63, Cdc37, Uqcrh, Sf3b2, Rps19, Lamc1,
Slc4a3, Lamb2, Rpl14, Trim72, H2-D1, Fth1, Ndufa3, Stk11, Prrc2b, Tcap, Pam, Nipsnap2, Rpl29, Dmpk, Ybx1, Uqcr11, Csrp3, Anxa6, Ldb3, Adprhl1, Speg, Col4a1, Lmna, Rnf10, Nppa,
Rpl15, Nrap, Nme2, Obscn, Mprip, Tufm, Usp19, Ablim1, Acacb, Rpl7a, Gna12, Xirp1, Sqstm1, Limch1, Svil, Actn4, Atp5f1d, Akt1, Hspg2, Gatd3a, Txlnb, Hnrnpa2b1, Tnni3, Clip4, Glul,
Crip2, Slc25a11, Sparc, Dst, Rps5, Rhobtb1, Mknk2, Atp5mf, Acaa2, Vim, Aldoa, Prdx5, Vegfa, Dync1h1, Myl12a, Pdk2, Usp13, Sdhb, Lonp1, Inppl1, Arf1, Arhgef12, Vegfb, Rpl24, Etfdh,
Nfic, Col1a1, Cryab, Rps28, Ctnnb1, Zbtb47, Cyc1, Mllt6, Tuba4a, Prdx2, Eef1g, Slc12a7, Ncor2, Aco2, Rps18, Rbm20, Dctn1, Got1, Cox8b, Col1a2, Rapgef1, Map1lc3b, Fxyd1, Uqcrc1, Akt2,
Dlst, Coq9, Cox6c, Mapkapk2, Tacc2, Actg1, Lmo7, Myom2, Rpl8, Golga4, Jph2, Cs, Rrbp1, Rps14, Bag6, Gtf2i, Ank1, Pdlim5, Chd4, Asb2, Comt, Gpc1, Myh6, Eno3, Pkig,
Apoe, Ube3b, Acat1, Aqp1, Hspa8, Dynll2, Acta1, Eno1, Saraf, Ywhag, Eng, Phldb1, Mgst3, Tns2, Itga7, Fabp3, Rpl3l, Scn5a, Sorbs1, Calcoco1, Ogdh, Rps29, Furin, Pacsin3, Kremen1,
Ndufa7, Ndufs7, Mb, Sdha, Ppp1r12b, Sun2, Col3a1, Twf2, Hba-a1, Tpt1-ps3, Macrod1, Micall1, Pde4dip, Ndufb8, Ptma, Gpi1, Flii, Cox4i1, Ndufv3, Atp1a2, Tle5, Rps9, Tln1, Myh7, Nfe2l1,
Rplp2, Tnnc1, Smtn, Myom1, Ankrd1, Ndufa10, Map1lc3a, Plekhm2, Nisch, Synpo2l, 3425401B19Rik, Doc2g, Stat3, Cst3, Kif1c, Acads, Ndrg2, Atp5f1a, Cacna1c, Dsp, Mapk8ip3, Col4a2, Ndufs6, Rilpl1, Smyd1,
Unc45b, Actn2, Fndc5, Des, Fastk, Rps2, Pgam2, Tmtc1, Acta2, Hba-a2, Kcnj11, Plxnd1, Myh7b, Tom1l2, Aldh2, Prkar1a, Myl2, Ptp4a3, Rpl13, Tmbim6, Acadl, Gpsm1, Dgat2, Fhod3, Aldh4a1,
Ndufb7, Rplp1, Pdha1, Mmp15, Kcnk3, Epn1, Bcam, Hsp90ab1, Flna, Flot1, Atp5po, Txnip, Echs1, Ogdhl, Rpl13a, Ptgds, Rps3, Rpl11, Tubb4b, Pygb, Phb1, Lars2, Slc16a1, Lgals1, Perm1,
Clic4, Podxl, Atp5f1e, Cmya5, Eef1a2, Ctnna1, Ilrun, Trim54, Map4, Hbb-bs, Cavin1, Plekha6, Dag1, Rpl32, Drap1, Bag3, Slc6a6, Srf, Gaa, Acadm, Ak1, Alpk2, Sptb, Mical3, Sptbn1,
Psmc3, Idh2, Abcf1, Lpin1, Ptpn11, Hspb1, Tmod1, Mybpc3, Atp5pb, Fhl2, Ubc, Rpsa, Lama5, Ndufa13, Ldhb, Obsl1, Coq8a, Slc6a8, Slc2a4, Dbp, Ndufa2, Gm7336, Mgll, Mypn, Fbln2,
Tmem38a, Ctdsp2, Got2, Cox6a2, Tef, Bckdha, Ndufs8, Clu, Mef2d, Ehd4, Nherf2, Sptan1, Cdh13, Mylk3, Igf2r, Gas6, Hspb7, Crat, Lynx1, Trak2, Plec, Myo18b, Adcy6, Srl

Down-regulated or lower (497):
Ppp6c, Map3k20, Gm15515, Vdac3, mt-Nd2, Gm13722, Rps24, Atf2, Banf1, Ripor1, Hmgb3, Ankhd1, Clybl, Gm6104, Top2b, Atp6v1c1, Gabarap, Zfp318, Dyrk1a, Gm13339, Gm17538, Hdac2, Bod1l, Wac, Med14,
Kctd13, Ccnt1, Pls3, Pias1, Mfap4, Cfl2, Nras, Gatc, Smchd1, Cd36, Kpna4, Atad1, Gm3470, Arhgap12, Nup153, Atrx, Ganc, Abcd3, Gm14117, mt-Co2, Gm37102, Eif2s3y, Tead1, Sp100, Rhot1,
Ttn, Blcap, Zfp970, Sfr1, Scd4, mt-Co3, Tab2, Pet100, E2f6, Rtp3, Cnot4, Arl5a, Hnrnpc, Tcp1, Pxk, Psma4, Gdi2, Cbll1, Uqcrc2, Uba3, Cr1l, Rnf13, Gm4076, Usf3, Trdn,
Bpnt2, Psme4, Or51ab3, mt-Atp6, D2hgdh, Ppargc1a, Trim33, Wnk1, Mrpl39, Nufip2, Dbt, Neo1, Rps12l1, Reep3, Gm14150, GM10800, Cd164, Klhl31, Cnot1, Snx3, Bclaf1, Rcor3, Smpdl3a, Copb1, Synj2bp,
Rnaset2b, Ogn, Gm6969, Phf20l1, Sos2, Kansl1l, Gphn, Proser1, Gm13835, Scfd1, Hacd1, B2m, Gm14735, Cfap97, Ptcd3, Sh3kbp1, Asb15, Ankrd17, Xirp2, Errfi1, Eif4ebp2, Kmt2e, Atp1b2, Galnt1, Mylk4,
Tmem72, Camk2n1, Rad9b, Zfp37, mt-Cytb, Pigu, GM10801, Golph3, Nlk, Smarca5, mt-Nd4l, Pkia, Cdk12, Bmpr2, Map2k4, Zfp488, Pdp1, Nr1d2, Ywhaz, Chn1, Clock, Enpp5, mt-Nd5, Zfp644, Mier3,
Dnajc19, Arhgef6, Mtrnr2l7, Cbx5, Usp47, Gm38356, Stt3a, Atxn10, Ndufb5, Slfn5, Rpl23a-ps3, Igf2, Qki, Xkrx, Gstm2, Prr14l, Psme3, RP23-74O12, Usp34, Ranbp2, Gm13340, Pias2, GM21962, Kpna6, Nt5c3,
Ric8b, Gm43540, Psma2, Mga, Usp9x, Asb18, Gm37601, 2310061I04Rik, Zbed6, Dhx15, Cfh, Ppp2r2a, S100a11, Gm17131, Med13, Osgepl1, Rps6-ps4, Fundc2, Gm45105, Srcap, RP24-560O24, Gmps, Tmem106b, Zfand6, Arcn1,
Zkscan3, Trp53inp2, Smg7, Slc38a6, Fgd4, Nop10, Pdk4, Slc31a1, Copz1, Serinc3, Rps7-ps3, Mff, Pcmtd1, Ubl5, Ylpm1, Nampt, Jmjd1c, Gm20708, Gm28437, Dcn, Picalm, GM21897, Arsb, Paip2, Cacybp,
Gm37515, Mlip, U2surp, Mndal, Cav1, Ift80, Uqcrb, Rgs5, Braf, R3hdm1, Ubn2, Parp4, Ush1c, Hsd17b7, Huwe1, Gm31663, Myadm, Asxl2, Sacm1l, Nptn, Zbtb20, Ide, Snx4, Fcho2, Phyh,
Eif2ak1, Qser1, Pln, Pcm1, Glrx3, Dmxl1, Gm42785, Fbxo11, Dpagt1, Nfat5, Cobll1, AI607873, Ly6a, Ipo7, Lmod2, Gm10053, Dad1, Gm10135, Cse1l, Dnajc13, Atp5mj, Zfp422, Laptm4a, Wapl, Pdpk1,
Slc9b2, Ppp2r3a, Tlk1, Adgrl4, Rap1a, AI314180, Ube2d1, Grk1, Tor1aip1, Ctnnd1, Cdc42, Usp53, Tmem123, Tomm70a, mt-Co1, Lamp2, Rab1a, Cd47, Rab7, Smad5, Gm12346, Ptms, Hipk3, Myot, Gm9385,
Dnajb4, Filip1l, Agtr1a, Smim19, Krcc1, Naca, Ids, Resf1, Scn7a, Matr3, Hbp1, Irgm2, Ndufa12, Dab2, Rnf111, Gvin2, Pfn2, GM21750, Samtor, Sucla2, Emc2, S100a1, Camk2a, Emsy, Polr2a,
Eif2a, Mmd, Gpcpd1, Gm10177, mt-Nd1, Cep350, Gcsh, Bltp1, Nexn, Vezf1, Rpl14-ps1, Wwp1, Nebl, Ybx2, Sos1, Gm17132, Spta1, Tmem184c, Paip1, Apc, Rpl19-ps11, Gm21092, Rnf38, Tuba1b, Ell2,
Nopchap1, Glrx, Mtdh, Nabp1, Ppip5k2, Prmt5, Bmpr1a, Rc3h2, Hspb6, Calb1, Atf7, Nutf2-ps1, Atp6v1d, Trappc1, Ssbp1, Mbd5, Gm45234, Ap3m1, GM20721, Sec22b, Atf7ip, Csde1, Pfn1, Serpina10, Nipbl,
Klf7, Zbtb8os, Pdzd11, Tmem69, Stox2, Cwf19l2, Tjp1, Lama2, Orc3, Mapk1, Osmr, Bola3, AW822252, Card6, Prdx1, Mrgprc2-ps, Gm20716, Iigp1, Paqr4, Ap4s1, Stradb, Denr, Zmym2, Setd5, Kmt2c,
Gatad2b, Rps4x, 9930111J21Rik2, Diaph2, Tpr, Ddx3y, Eif4e, Tfrc, Ckap5, Tspan31, Tent4b, mt-Atp8, 6820431F20Rik, Inpp4b, Scaf8, Dnajc30, Tbp, Rpl30-ps9, Nfib, Foxj3, Usp15, Sod3, Hlf, Gm13341, Gm12435,
Idh3b, Nfia, Tmem65, Gm8956, Mrpl32, Dsg2, S1pr1, Sh3glb1, Alg3, Lclat1, Yipf7, mt-Nd4, Raph1, Ntan1, Rock2, Ywhae, Rpl7, Sbno1, Hif1a, Fdft1, Gm42669, Gm42927, Kctd9, Pja2, Nemf,
Tab3, Sacs, Gm43498, Lrrc39, Ythdf3, Zranb1, Cpeb4, Srp54a, mt-Nd6, Plcb4, Snap29, Klhl24, Gm10052, Camk2d, Ifitm3, Kpna2rt, Btf3l4, Pign, Snx5, Apool, Irf2, Ccng1, Ocrl, Ncoa6, Gbe1,
Itfg1, Immt, Ifi203, Gm10780, Socs4, Lrrc17, Jam2, Zcchc7, Prrc2c, Cul1, Atp5pb-ps, Fam229b, Slc25a36, Lum, Brd10, Gm45038, Zdhhc21, Tbata, Slc25a16, Tbl1x, Fign, RP23-296K6

Set: Parkin Heart Knockout GSE74517
Study: GSE74517
